Organism: Homo sapiens
Source: Harmonizome dataset LINCS L1000 CMAP Signatures of Differentially Expressed Genes for Small Molecules
Set type: small molecule perturbation
Association: gene-small molecule associations by differential expression of gene following small molecule perturbation
Measurement: gene expression by L1000 assay

Increased expression (30):
TNFSF10, CXCL10, MALL, TGM2, ME1, CXCL5, CAMK2N1, SCGB1D2, ATP6V0E2, TXNIP, KRT7, SCGB2A2, ADAMTS1, HOXA10, ENPP2, TGFBR2, NDRG4, MAOB, CDKN2A, VTCN1, CXCL13, IGF1, CCN3, CCR7, TRIB2,
1060P11.3, TFAP2A, NRCAM, SFN, CHI3L1

Decreased expression (28):
PRKCI LYZ RGS4 PRKAR2B PDGFRL TMT1A BEX1 GAS1 ADD3 PLAC8 FOS HS2ST1 FBP1 PSD3 CCL20 CEACAM5 ASPN PSCA IFRD2 KLF2 BAZ1A VCAM1 DHRS2 JUN PLAT
CCNE2 SPINK1 APBB2

Gene list: BRD-K64044582_-666_MCF7_6.0_h_10.0_um
